# CPC006 HCC15 6H-6-diazo-5-oxo-l-norleucine-40.0

Organism: Homo sapiens
Source: Enrichr library LINCS L1000 Chem Pert
Set type: genes differentially expressed after treatment with a drug or compound
Resource: https://clue.io/

Up-regulated or higher (98):
MARS1, NPRL3, PRPF18, WSB2, RAD50, SPINK2, IFT74, NRG1, KAT7, ZXDC, MAP2K2, NRIP3, KIF17, TAPBPL, NPHP4, AOX1, PKLR, TBC1D16, TM4SF1, MEIS3P1, IL13RA1, PRKCI, COPS7B, HUS1, SFRP1,
NCR3, INTS9, TBC1D1, IQSEC3, CYP2E1, DPF2, KIF22, RPS6KB1, RREB1, KAT8, ZXDB, OSBPL7, KRT31, COPS8, JMJD7, MT1G, NCR1, CCDC86, ATN1, PPOX, ECEL1, NFYA, KCND3, DNMT1, CCL8,
IFNA14, CLCNKB, ANAPC5, KIAA0509, TJAP1, NPEPL1, PIGF, POU3F2, SPAG1, PPP1R14B, PRPSAP2, PGAM1, KHDRBS3, INO80B, CDK10, GAPDH, MRM2, IGHM, ZNF10, REEP4, PARM1, RELB, SERPINB13, DSN1, PATJ,
SEC63, NBR1, UBR7, YME1L1, WNT7A, DEFB1, JAG2, MTMR7, KAZN, POLR2I, L1CAM, SOS2, HUNK, NR4A1, SOX11, SIGLEC8, SPICE1, ETF1, GCLC, RPA1, THAP9, PRY, FTSJ1

Down-regulated or lower (47):
- ABCD3 (ATP binding cassette subfamily D member 3)
- ABCF3 (ATP binding cassette subfamily F member 3)
- ACYP2 (acylphosphatase 2)
- ALDH6A1 (aldehyde dehydrogenase 6 family member A1)
- AP1M2 (adaptor related protein complex 1 subunit mu 2)
- APC2 (APC regulator of Wnt signaling pathway 2)
- APOA1 (apolipoprotein A1)
- ARRB2 (arrestin beta 2)
- CASP2 (caspase 2)
- CCNF (cyclin F)
- CD207 (CD207 molecule)
- CD53 (CD53 molecule)
- CDC5L (cell division cycle 5 like)
- CDT1 (chromatin licensing and DNA replication factor 1)
- CHEK1 (checkpoint kinase 1)
- CIB2 (calcium and integrin binding family member 2)
- CIRBP (cold inducible RNA binding protein)
- CLDN7 (claudin 7)
- COL8A1 (collagen type VIII alpha 1 chain)
- CSN2 (casein beta)
- DHRS2 (dehydrogenase/reductase 2)
- DLGAP1 (DLG associated protein 1)
- DNAJC4 (DnaJ heat shock protein family (Hsp40) member C4)
- DOK4 (docking protein 4)
- DPYD (dihydropyrimidine dehydrogenase)
- DSCR4 (Down syndrome critical region 4)
- EHD1 (EH domain containing 1)
- FGFR2 (fibroblast growth factor receptor 2)
- GHITM (growth hormone inducible transmembrane protein)
- GNG11 (G protein subunit gamma 11)
- GREM2 (gremlin 2, DAN family BMP antagonist)
- HCG4 (HLA complex group 4)
- HEATR1 (HEAT repeat containing 1)
- HSD17B12 (hydroxysteroid 17-beta dehydrogenase 12)
- PLEKHJ1 (pleckstrin homology domain containing J1)
- PRB1 (proline rich protein BstNI subfamily 1)
- PTGS1 (prostaglandin-endoperoxide synthase 1)
- PUM2 (pumilio RNA binding family member 2)
- TSPAN6 (tetraspanin 6)
- ZNF783 (zinc finger protein 783)
- ZNF79 (zinc finger protein 79)
- ZNHIT2 (zinc finger HIT-type containing 2)
- ZNHIT6 (zinc finger HIT-type containing 6)
- ZSCAN12 (zinc finger and SCAN domain containing 12)
- ZSCAN16 (zinc finger and SCAN domain containing 16)
- ZYX (zyxin)
- ZZEF1 (zinc finger ZZ-type and EF-hand domain containing 1)
